CPC018 HT29 6H-dmbi-10.0
Homo sapiens, Enrichr library LINCS L1000 Chem Pert

Set type: genes differentially expressed after treatment with a drug or compound
Resource: https://clue.io/

Up-regulated or higher (19):
- ADAM20 (ADAM metallopeptidase domain 20)
- ADH5 (alcohol dehydrogenase 5 (class III), chi polypeptide)
- AOX1 (aldehyde oxidase 1)
- ASMT (acetylserotonin O-methyltransferase)
- BAG3 (BAG cochaperone 3)
- C5 (complement C5)
- CASP10 (caspase 10)
- CTNNA1 (catenin alpha 1)
- FST (follistatin)
- GFAP (glial fibrillary acidic protein)
- MELK (maternal embryonic leucine zipper kinase)
- MSH6 (mutS homolog 6)
- P2RY2 (purinergic receptor P2Y2)
- PSG3 (pregnancy specific beta-1-glycoprotein 3)
- PTK2B (protein tyrosine kinase 2 beta)
- SMARCD2 (SWI/SNF related BAF chromatin remodeling complex subunit D2)
- ZNF329 (zinc finger protein 329)
- ZP2 (zona pellucida glycoprotein 2)
- ZSCAN12 (zinc finger and SCAN domain containing 12)

Down-regulated or lower (17):
ATG9A ADAMTS7 AURKA FAM234B CLN5 ARID3B EN1 OGDH ALDOA ADRA1A TRMT5 CDK16 CALCRL AK2 ATRX ATP5F1D TOMM70
